Organism: Homo sapiens
Source: Harmonizome dataset NIBR DRUG-seq U2OS MoA Box Gene Expression Profiles
Set type: drug perturbation
Association: gene-drug perturbation associations by differential expression of gene following drug perturbation
Measurement: gene expression by RNA-seq

Increased expression (41):
RPL37, C19orf33, COX6B1, RPS14, MT1E, RPL38, RPS27, TIMP1, RPL18, RPS15, NDUFA3, RPS16, MYL2, RPLP2, IL18, RPL37A, RPL18A, NNMT, RPL35A, TAGLN, VPS28, OTOP2, DNPH1, SSR4, COX8A,
COX5B, RPS19, RPS3, MRPL13, TXNRD2, HRNR, IMPDH2, RPL28, UQCR11, PIH1D1, RPL36, RPL15, RPS5, NDUFA9, RPS29, RPS28

Decreased expression (12):
- TNRC6B (trinucleotide repeat containing adaptor 6B)
- ENOPH1 (enolase-phosphatase 1)
- ZNF740 (zinc finger protein 740)
- RPF1 (ribosome production factor 1 homolog)
- DDIT4 (DNA damage inducible transcript 4)
- FSTL1 (follistatin like 1)
- TMSB4X (thymosin beta 4 X-linked)
- RRM2 (ribonucleotide reductase regulatory subunit M2)
- CEBPG (CCAAT enhancer binding protein gamma)
- RRM2B (ribonucleotide reductase regulatory TP53 inducible subunit M2B)
- SUMO2 (small ubiquitin like modifier 2)
- HYLS1 (HYLS1 centriolar and ciliogenesis associated)

Gene set: BD-41-DB55_1uM
Dose=1uM, Akt Inhibitor MK2206, AKT inhibitor;Protein Kinase B (PKB/Akt) Inhibitors targeting AKT1, AKT2, AKT3 (Novartis, 24964624)
Link: https://pubchem.ncbi.nlm.nih.gov/compound/24964624
